Organism: Mus musculus
Source: Enrichr library TF Perturbations Followed by Expression
Set type: genes differentially expressed after knockdown, knockout, mutation or overexpression of the named gene
Resource: http://www.ncbi.nlm.nih.gov/geo/

Up-regulated or higher (189):
Actr3, Ahcy, Aifm1, Aldh1l2, Aldoa, Ap3s1, Arl3, Armcx2, Atf3, Atp11b, Atp5f1a, Atp6ap2, Atp6v0c, Basp1, Bex1, Bnip3, Bnip3l, C1qtnf12, Calm1, Canx, Capza1, Castor1, Cbx3, Cct4, Cct6a,
Cd200, Cd44, Cd5, Cd81, Cdk8, Cdkn1a, Chchd4, Chm, Chordc1, Chsy1, Cisd3, Cish, Cnn3, Coa5, Cox4i1, Cs, Cth, Ctla4, Ctps1, Ctse, Cyb5a, Cytip, Ddit4, Ddx17, Dennd5a,
Dhx15, Eef1a1, Eef2, Egln3, Eif1, Eif3e, Eif3f, Eif4a2, Eif5a, Ell2, Fam107b, Farsb, Gapdh, Gatm, Gpx4, Grn, Grsf1, Gtf2e2, Gtpbp4, Gzmb, Hadh, Hax1, Hif1a, Hmgn1, Hnrnpa1,
Hopx, Hsp90ab1, Hsp90b1, Hspa8, Hspd1, Icos, Ier3, Ifng, Il13, Il17a, Il24, Il9, Itm2a, Klhdc2, Lactb, Laptm5, Ldha, Lonp1, Lrrfip1, Lta, Magt1, Map2k1, Mff, Mfhas1, Morf4l2,
Mrfap1, Mthfd2, Nabp1, Nae1, Naf1, Nars1, Ndfip1, Ndrg1, Ndufv3, Nfkbia, Nop10, Nudcd2, Oaz1, Odc1, P4hb, Pebp1, Penk, Pgk1, Pim1, Pim2, Polr1c, Ppp2r1a, Prdx2, Prdx3, Prelid2,
Prkaca, Psat1, Psmb4, Psmc6, Ptp4a2, R3hdm1, Rabggtb, Ran, Rbm17, Rbpj, Rgcc, Rhoq, Rnf187, Romo1, Rpl13a, Rpl17, Rpl18, Rpl22l1, Rpl3, Rpl31, Rpl34, Rpl39, Rpl9, Rplp1, Rps11,
Rps12, Rps13, Rps19, Rps2, Rps20, Rps26, Rps27a, Rps3, Rps8, Rps9, Sec61b, Sema4f, Serp1, Slc2a3, Slc35d3, Slc39a10, Snhg8, Snrpd2, Snrpe, Acat2, Sod1, Spcs3, Srgn, Ssr3, Stx11,
Sumo1, Tent4b, Tmed9, Tnfrsf18, Tnfrsf9, Tomm6, Tpi1, Tuba1a, Uba2, Uba3, Uqcrb, Vim, Wsb1, Zranb2

Down-regulated or lower (325):
Eif3g, Pcbp2, Kpnb1, Ndufa13, Dnajc15, Tuba1c, Dynll1, Selplg, Fus, Mcm4, Nrn1, Rnpep, Bcap29, Impdh2, Ndufs6, Ncaph, Rbx1, Nono, Slc30a4, Mcm6, Tmco1, Nup37, Thy1, Eif2s1, Cd69,
Naa20, Nkg7, Snip1, Ctcf, Sf3b4, Xcl1, Psma4, Cd3d, Srm, Tipin, Ndufs7, Wdr3, Hmgcs1, Cdca5, Cdk6, Rpl21, Gbp6, Taf9, Mogs, Rpl24, Tpt1, Prkcq, Mat2a, Sumo2, Acsl5,
Pgrmc1, Snhg6, Psmb9, Macroh2a1, Rpl35, Pam16, Rpa1, Dnajc9, Nolc1, Ezr, Nme1, Rrm2, Cdipt, Oxct1, Atp6v0e, Rpl27, Atf1, Kpna2, Mcm3, Vti1b, Elovl5, Tomm34, Inpp5b, Mknk2, Rexo2,
Clptm1l, Sptan1, Psma5, Dtymk, Arpc3, Dkc1, Lsm3, Ndufa12, Sf3a2, Lad1, Akr1a1, Plac8, Mrpl13, Ero1a, Rpl26, Arhgdib, Ppib, Bcap31, Pcna, Nap1l1, Pbdc1, Nop56, Cct2, Cdca4, Snrpb,
Dut, Mtx1, Ddx5, Rack1, Rpl28, Eef1e1, Pnp, Shcbp1, Hmgn5, Slc7a5, H2az1, Rnf149, Il2rg, Rpl11, Ranbp1, Nup62, Uchl3, Rassf5, Shmt2, Cox6a1, Rps27l, Cd48, Anp32b, Abracl, H3f3b,
Rpl14, Mcm2, Dcaf13, Ncapg2, H2ax, Tceal9, Atp5mf, GVINP1, Sh3bgrl, Ccnd2, Rheb, Phb2, Myc, Lgals3, Tuba4a, Cbfb, Aldh18a1, Snu13, Gmnn, Tmsb4x, Gbp2, Mcm7, Psmd12, Rbm3, Snrpd1,
Fth1, Nup93, Cse1l, Med30, Cd2, Ccl3, Rps5, Efhd2, Hnrnpa2b1, Glipr1, Fermt3, Rplp2, Rpl18a, Rps15, Nherf1, Ndufa2, Dnmt1, Cetn3, Pdcd5, Psmd14, Rgs1, Ndufb7, Dazap2, Ybx3, Elob,
Mapkapk3, Eif3d, Myo1g, Phf5a, Fasn, Ccna2, Srsf3, Swi5, Mad2l1, Cdca8, Srsf6, Ndufc2, Cdk1, Rpsa, Klrd1, Gltp, Hnrnpa3, Polr2l, Vdac2, Lsm4, Arpc5, Polr2b, Rplp0, Pno1, Nup107,
Rpl27a, Pop4, Itgb2, Srsf4, Nudc, Cdt1, Ppia, Npm1, Irf8, Ddx39a, Rbbp4, Cfl1, Dnajc7, Rps24, Mdh2, Actb, Myl12b, Srsf5, Fen1, Ddx1, Slc7a1, Tpm4, Naca, Rilpl2, Eif3c,
Sf3b6, Lgals1, Uri1, Larp1, Jpt1, C1qbp, Stmn1, Cd164, Lbr, Rps29, Ywhab, Samhd1, Slbp, Uba52, Ccnb2, Shisa5, Rps15a, Llph, Stk4, Srsf1, Rps23, Ctss, Psmb6, Gpr18, Dek,
Srebf1, Rrs1, Rpl36, Atp13a1, Tkt, Cd52, Snrpa1, Ptma, Pgd, G3bp2, Ssrp1, S100a11, Eftud2, Psmd3, Rpl13, Fbl, Rpia, Pbk, Ybx1, Ppp4c, Ppp1ca, Psma7, Dpy30, Ccar1, Rpl10,
Mki67, Rpl37a, Rpl4, Arpc2, Rps6ka1, Ikzf1, Irf1, Nptn, Wdr45b, U2af2, Anapc5, Rpl7a, Ube2l3, Kif22, Tomm5, Rbbp7, Cndp2, Arhgdia, Larp4b, Rpl41, Cox7a2, Prr13, Psmc4, Rps18, Rps14,
Coro1a, Ddx3x, Birc5, Ccz1, Ramac, Arglu1, Prpf19, Pold1, Stk10, Ube2c, Pik3cd, Sar1b, Myl6, Crip1, Trim28, Clint1, Slc25a5, Ndufb11, Cks1b, Phgdh, Lrp10, Lamtor1, Tcerg1, Clta, Arl6ip1

Gene list: ELF4 KO MOUSE GSE15324 CREEDSID GENE 2839
Study: GSE15324
